Organism: Homo sapiens
Source: Harmonizome dataset GEO Signatures of Differentially Expressed Genes for Viral Infections
Set type: virus perturbation
Association: gene-virus associations by differential expression of gene following viral infection
Measurement: gene expression by microarray

Increased expression (300):
OR11A1, COX4I1, WRAP53, UBXN11, NFX1, NRDC, MIF, COX8A, ATP12A, ART5, SCAF1, ZC3H4, NDUFA8, RPL7L1, DFFA, FANCI, DPM3, CREB3L3, GNE, GPR153, ARSJ, MT1H, YWHAE, GLUD1, ENTR1,
KCNK12, NSF, TMEM223, LRTOMT, LTB, CISD3, DIS3L, NKIRAS2, DBF4B, ZNF618, NAGK, MARCHF9, TTPAL, BATF3, LYSMD1, PIM2, DNTTIP1, GALM, DCTPP1, C19orf12, COPA, PTPN23, PKD1L2, KALRN, TMEM18,
MUC5AC, RUNDC1, SCAMP5, EEF1D, BAX, GUSB, RPL13, MRPL53, FOXP2, PLAU, RETREG3, DIDO1, TRAPPC3, NGEF, MRPS25, FOXJ3, TMPRSS6, MR1, GSR, ACBD6, AKIP1, LMOD2, SLC35E1, EPS15L1, SV2A,
PPP1R14B, RAB11FIP4, UBA52, LAPTM5, AP5B1, VCX3A, FBRS, GET4, HIGD2A, NCR3, SLC22A7, ERP29, HPS5, KHNYN, NR1H3, PTPRA, IFFO1, ZNF580, CD63, MFSD2A, UROS, BRI3, GABARAPL1, SLC19A1, CD82,
LOC100287015, PMS2P2, FTH1, RXFP1, RPP14, SERTAD1, BOLA2B, PAK1, PLA1A, PI15, TMEM200B, S100P, BMP8B, POLR2L, PNKP, EMILIN2, PRKCD, NQO2, USP41P, DCAF7, RPUSD2, SMYD5, PIF1, CHTOP, XRCC1,
TYMP, MED15, RNF207, JPX, RPL3, DAOA, CIC, CRPPA, ETFDH, SHARPIN, LGALS1, HLA-J, ZW10, PGAM1, CD3E, SH3GLB1, GNG4, RPS13, JDP2, MT1X, KIAA2013, SERPINF1, HILPDA, SAFB, HSCB,
AHR, HARS1, RGS18, C1QBP, BBS4, LEPROTL1, CNN2, ECHS1, LSM10, PSMC1, GEMIN7, RSPH9, PTTG1IP, LINC00301, UBAC2, CCDC71, WASF2, ZNF544, CDKN1A, RNF17, INSM1, C9orf78, JTB, CAMK1D, RPUSD3,
RNF220, PTPN7, SUPT5H, AFMID, THRAP3, GSS, OCEL1, ACTG1, PSEN1, TAF8, EPHX2, BUD31, RMND1, OR1L4, MTA2, SAP25, CLDN5, EIF3I, TRIM11, MAFG, VPS18, ELP2, RSL1D1, BTD, HNRNPM,
C1orf50, BLID, MRPL4, DDX51, IER2, MAFK, NDUFAF3, MRGPRX1, IL1A, ABCC5, MSRB2, METTL22, TAX1BP3, ZNF410, CYP20A1, MICB, NHSL3, CES5A, BLTP2, DSC2, PARP12, CCDC57, GPR149, ZNF395, AIF1,
HP1BP3, MBOAT4, PPP1R8, GTF3C5, UMPS, CRIPTO3, UBB, TGM7, MT1G, FLII, FEZF2, APOBR, PLEKHA7, ADAR, FN3KRP, GPR26, NUDT2, ANGPTL6, ERBB2, ST3GAL3, TCL6, MIRLET7BHG, SPINK5, PPIF, FXYD2,
SRARP, UROD, NAT10, NUDT14, NOS2, E4F1, CDC20, ZNF552, C1QTNF12, MCRS1, RIIAD1, C1orf56, LTAP1, MEX3C, MYH7B, SLC35B4, KLHL10, SEMA3D, RTL6, HOXB4, GPX8, RBM14, SNX5, UQCR11, MAPKBP1,
PDLIM3, NTHL1, FANCG, CCT7, PKN3, CTDP1, PRPF4, PHKG1, OAZ2, TBC1D22A, CD83, VAC14, UCN, LRRC37BP1, METTL1, B3GALT6, WDR90, PYCR1, PI16, SMUG1, DIO1, GNPAT, GPX1, DRAXIN, ESPNL

Decreased expression (300):
GPC6, HSP90AA1, BLM, CLEC2D, EVI2B, GLI3, ZNF501, SLC4A4, KIF6, PLCH1, RASSF8, PRDM15, DNAI7, EEF2K, CNP, GAB3, ZNF248, SAP18, LRRC63, SNX24, PARP8, NUDT4, ACE, PTER, CCDC25,
PKN2, SLC13A5, MYO5C, GIMAP1, NFE2L2, CNPY4, FIP1L1, ATP7A, HS2ST1, ABHD3, BCLAF1, SKA1, CKMT1A, IL3RA, ATAD5, SUGT1, SMAD2, CSPP1, POLD3, SMARCE1, LINC00115, SWAP70, IRAK1BP1, RPN1, DPY19L3,
SLC16A7, NFE2L3, CDH1, COPG2, DNTT, KIF21A, RNF141, DRC9, CRB1, TFPI, C17orf100, PHF20L1, ITGAV, TBX1, PSMA6, PHACTR2, AMY1C, ZNF583, TGFB3, ACTR3BP2, KATNAL2, CRLS1, LRRC4C, GNAQ, TJP2,
OSBPL9, LEPR, GLRB, SAT1, GRPEL1, MATR3, TFCP2L1, ZBED11, TRAPPC8, SLC12A5, KRTCAP3, GAB1, PACRGL, C3orf52, MAN1C1, GPRASP3, PBX1, SNTG1, ZNF595, SNRPD3, IFT70A, TBCEL, ZDHHC2, CXXC4, SRP54,
DRC4, RETREG1, SLC2A13, RSRC2, NEK1, KLF5, USP37, LYN, SETMAR, PLCB1, POLR2A, PKD1L1-AS1, CYFIP1, RAB28, LOC90834, WDR19, ERVH48-1, PPP6C, LOC149351, DIAPH3, ACSL3, DISC1, LTN1, CDHR3, SERBP1,
ARL1, KPNA4, SETD5, SP140L, MDH1B, IFT56, SYNCRIP, TDRD3, CCDC62, BNC2, DSE, FTCD, H2BC26, CCDC74B, TRIM33, MELTF, PHIP, KLHL9, INTS6, TRERF1, RORB, CCT8, ATP2B4, HABP2, CLOCK,
MIA2, WDHD1, SNX18, LRATD2, PLXNC1, KDM3A, SLC22A16, SEPTIN7, GSTO2, SS18L1, ZDHHC21, EIF1B, LPAR4, CASP8AP2, RLIG1, RPS27, C5orf34, MILR1, ARB2A, ZYG11B, FLJ37035, DOP1A, KLHL35, SRSF7, KRR1,
SUPT4H1, DNAJC3-DT, TENT2, PRDM12, TTTY9A, BUB3, PDK1, ANKRD10, RRAGD, NT5C1B, LAP3, PSIP1, SUZ12, PPHLN1, HYCC1, FBXO32, IFTAP, CPEB4, HS6ST3, TMEM250, DYNC2LI1, MOB1B, EPB41L4B, IVNS1ABP, NDUFAF4,
DLL1, RIT1, NBPF1, PWWP2A, TMX3, XPR1, SBF2, BMPR2, SLC9A3-OT1, IL2RA, FANCM, PSD2, GNL2, LRRC28, SLC12A2, CD55, ECPAS, NOL7, KLHL29, PCGF5, DSCR9, FAM81A, TMED7-TICAM2, DHX36, LOC100507033,
KCNG4, SLK, DLAT, LPAR1, IFIT2, LY6K, SCD5, ATG4C, RABGAP1L, PCYOX1, GNB4, RAB27A, RNF4, SMYD2, PTPN3, MYLK, ATP1B1, COPS2, DHFR2, C12orf56, STN1, GUCY1A2, SLC3A1, TMEM81, OSBPL6,
PIGT, WBP4, ZNF827, ZIC5, CDC42BPA, PRB2, LOC100505549, PHYH, MYO9A, SRGAP2C, SWT1, TMCC1, PDCD2, CPEB3, KLHL5, CPLX2, USP44, ZFP91, TMED4, MAP3K2, MX1, TPM1, UCHL5, F2RL1, RPL36AP40,
UBXN4, AP4S1, PPA2, SRSF6, PXMP2, KDM1B, TMEM220, KCNH7, ARID2, HOXD11, GIGYF2, URB1-DT, TOP1P2, PHF14, MYO1D, MIR155HG, NAPEPLD, AICDA, MSR1, ARL5B, IMPDH2, DESI1, LOC645321, CD36, THYN1

Gene list: HIV-1_LAI_12Hour-UV_treatment_None_GSE56484
Study: GSE56484
Link: http://www.ncbi.nlm.nih.gov/geo/query/acc.cgi?acc=GSE56484
